# CRCGN009_HEPG2_24H:K05

Organism: Homo sapiens
Source: Harmonizome dataset Carcinogenome Chemical Perturbation Carcinogenicity Signatures
Set type: small molecule perturbation
Association: gene-small molecule perturbation associations by differential expression of gene following small molecule perturbation
Measurement: gene expression by L1000 assay

p-cresidine 2.43 um perturbation at 24 h in HEPG2 (Carcinogenome)

Increased expression (22):
- MAP7 (microtubule associated protein 7)
- SATB1 (SATB homeobox 1)
- RAB11FIP1 (RAB11 family interacting protein 1)
- NOTCH1 (notch receptor 1)
- SMARCD2 (SWI/SNF related BAF chromatin remodeling complex subunit D2)
- ABCC5 (ATP binding cassette subfamily C member 5)
- MOK (MOK protein kinase)
- P4HTM (prolyl 4-hydroxylase, transmembrane)
- VAV3 (vav guanine nucleotide exchange factor 3)
- IKBKE (inhibitor of nuclear factor kappa B kinase subunit epsilon)
- MYLK (myosin light chain kinase)
- TRAM2 (translocation associated membrane protein 2)
- SLC27A3 (solute carrier family 27 member 3)
- RPL39L (ribosomal protein L39 like)
- E2F2 (E2F transcription factor 2)
- CCL2 (C-C motif chemokine ligand 2)
- ADGRE5 (adhesion G protein-coupled receptor E5)
- TIAM1 (TIAM Rac1 associated GEF 1)
- INPP4B (inositol polyphosphate-4-phosphatase type II B)
- NT5DC2 (5'-nucleotidase domain containing 2)
- MCM3 (minichromosome maintenance complex component 3)
- PRR15L (proline rich 15 like)

Decreased expression (23):
DNTTIP2, MAPK13, CNDP2, ZDHHC6, ITFG1, OXA1L, CDC25B, HMGCS1, GOLT1B, HMG20B, EGF, TLR4, SNX11, ZNF586, PCNA, ST6GALNAC2, CDKN2A, GTPBP8, HERPUD1, CASP7, FABP5, CCNB2, RAI14
